# BRD-K24632213_7-Benzyl-8-isopropylsulfanyl-3-methyl-3,7-dihydro-purine-2,6-dione_VCAP_24.0_h_10.0_um

Organism: Homo sapiens
Source: Harmonizome dataset LINCS L1000 CMAP Signatures of Differentially Expressed Genes for Small Molecules
Set type: small molecule perturbation
Association: gene-small molecule associations by differential expression of gene following small molecule perturbation
Measurement: gene expression by L1000 assay

Increased expression (6):
- TMX4 (thioredoxin related transmembrane protein 4)
- PNMA1 (PNMA family member 1)
- SERPINE1 (serpin family E member 1)
- UAP1 (UDP-N-acetylglucosamine pyrophosphorylase 1)
- SHLD2 (shieldin complex subunit 2)
- SLC37A4 (solute carrier family 37 member 4)

Decreased expression (22):
- ANOS1 (anosmin 1)
- ANPEP (alanyl aminopeptidase, membrane)
- CAMK2N1 (calcium/calmodulin dependent protein kinase II inhibitor 1)
- CD9 (CD9 molecule)
- CDC42EP3 (CDC42 effector protein 3)
- CHN1 (chimerin 1)
- EFEMP1 (EGF-like fibulin extracellular matrix protein 1)
- EXT1 (exostosin glycosyltransferase 1)
- GPER1 (G protein-coupled estrogen receptor 1)
- HNRNPC (heterogeneous nuclear ribonucleoprotein C)
- MAOA (monoamine oxidase A)
- NEB (nebulin)
- NVL (nuclear VCP like)
- PAM (peptidylglycine alpha-amidating monooxygenase)
- PEA15 (proliferation and apoptosis adaptor protein 15)
- RCBTB2 (RCC1 and BTB domain containing protein 2)
- RFTN1 (raftlin, lipid raft linker 1)
- SEPTIN2 (septin 2)
- SGK1 (serum/glucocorticoid regulated kinase 1)
- STC1 (stanniocalcin 1)
- WLS (Wnt ligand secretion mediator)
- XIST (X inactive specific transcript)
